PERP
Homo sapiens, Harmonizome dataset CM4AI KOLF21J CRISPRi Gene Perturbation Atlas

PERP, TP53 apoptosis effector.  (NCBI Entrez Gene Database, 64065)

Set type: gene perturbation
Association: gene-gene perturbation associations by differential expression of gene A following perturbation of gene B
Measurement: gene expression by RNA-seq

Increased expression (258):
ABCC2, TOMM20L, MYBPC3, SLC25A45, DSG3, BMP8B, MSC, ARMC6, FSD2, GPR26, SLC39A4, OTUD6A, HGD, ZNF467, FGF23, SLC5A7, NPAP1, ZNF492, VWA5B2, SLC26A3, RXFP1, SLC46A1, BTK, GLUD2, PCDHB8,
UBE2N, THRSP, HAS1, CORO6, NMU, MYO1G, HLA-DPA1, C2orf78, TPPP, RNF39, GPAT2, EPHB3, CAMK1G, FGF8, FAM216B, LBX2, BAAT, PTGER1, RPL3L, MGARP, GLRA3, KCNE2, CX3CR1, LGI1, DLL4,
MUC20, MUC22, NRSN1, SPMIP10, LRRC75B, CXCL13, SRGN, FOXN4, TBC1D3L, SLC2A5, APOBEC3A, APOBEC3G, GCSAM, ABO, CLEC6A, ZNF726, PCDHGA9, EPCIP, C17orf113, RHEX, SERTM2, PEAK3, ODAPH, CHCT1, FLACC1,
EOLA1, PLAAT4, ALPG, OSTN, MS4A5, ZAR1L, IL5, GGACT, LRIT1, CKM, TUBA3D, DNAI2, HHEX, SLC22A14, GUCA1C, FABP9, FOLR1, NHLRC1, APOBEC4, LRRC73, FMR1NB, IL7R, ARHGAP15, ALG10B, GTSF1,
NPFF, PIWIL1, FAM186B, ZNF257, TBX3, PLEKHG7, BATF2, DUSP26, SIGLEC15, FNDC9, MYF6, TMEM132D, MRLN, RGS11, ZGLP1, CDH17, TP63, KRT17, ECM1, HMGB4, DNAJC22, KIF4B, TMEM154, SDS, DMRT1,
CHRFAM7A, ZC3H12D, CRYBA4, AKNAD1, PRPH, CDK20, VWA7, PAGE4, VWA3A, CCDC27, CGB2, TBX1, CALHM3, GOLGA6A, CSTA, CERKL, ARL13A, ABCB1, FAM222A, SMIM23, CYP1A1, SLC7A9, LOC124900192, LRRC25, POTEF,
TMPRSS15, HKDC1, ARGFX, GRAP2, TM4SF19, SFTA2, GALNT15, NAT16, ACAN, ADRA1D, ALDH1A1, DBH, EVI2A, CEACAM21, SMPD1, OR51I2, MBLAC1, CXorf58, LAMP3, RHAG, NKX6-2, ARMCX6, CARNS1, EIF4E1B, PXT1,
RNF222, APOL6, BHMT, LAMP5, IGIP, STYX, SLC67A1, CFAP70, KCNE3, FOXH1, RGL1, TRAK2, WDFY3, CLIP3, CASP8AP2, POLE3, MSMO1, DTYMK, CACTIN, METRNL, RXRB, RYK, HSBP1L1, SCRN1, UBE2E3,
SALL4, H2AC14, MSL1, KATNBL1, CFAP161, LUC7L, IL23A, KCNS1, SRCAP, WDR20, RHCE, DSPP, EIF3E, WDPCP, MMD2, SIX5, SPRY4, TMSB15C, SCLY, SLC25A21, C5orf22, CEP43, FBXO38, MYO6, EPHA1,
TFIP11, NOL10, NOS3, PPP1R3C, NTSR1, RUMY3, DDX47, MATCAP2, PDE6G, C1QTNF3, GCNT7, ZCCHC9, KCTD12, IFNGR2, ZNF518B, ZNF707, ZNF587, MVK, UBE4A, TRIM35, LTAP1, SNTG1, RAD51B, AGFG1, IRAK2,
STRBP, ARL15, DMXL2, EFEMP1, SLC8B1, IGFBP6, VPS26B, MPPED2

Decreased expression (108):
HTRA3 SLC14A1 TTLL11 DACT1 TRPM6 ITGB4 RNF207 LYSMD2 TRIM68 ADAMTS4 ENPP1 GALNT9 MUC6 GRIN1 CLIC5 TFF3 KCNK7 PTGER3 DOK7 PXDC1 ACKR3 USP50 POU5F2 TLE6 DDTL
PDZD9 DUSP9 CDHR4 CFAP119 MPIG6B OCA2 LRRC8C-DT C2CD4D KLHL41 PCDH17 KIRREL1 CCDC102A PERP RSPRY1 BCLAF1 CLU KLHL17 SAXO5 OLFML2B PIP5K1C KANSL2 ATP6V0A4 RAB29 TRAPPC3 NMRAL1
NUDT17 PRCD SH2D5 CRABP1 GNPAT ARHGAP6 C1orf216 GFRA2 FBXO32 EARS2 KIF21A DAAM2 FAM3B SRC COL4A1 MAML1 LPCAT3 RPP21 RSRC2 FADS3 NUP155 C6orf132 RBM34 QRICH2 SLC5A12
KDM6A PCGF3 CSGALNACT2 PRKAR2B C1orf21 ZFAND2B SCX ZNF202 NKD2 FANCI STK24 SYS1 UCHL1 RUNDC3A SGK2 OBSCN XKR8 VAMP1 ARHGDIG CACNB1 HYCC2 NAA10 CHIC2 CDCA3 METAP2
ANKRD13B TRIM26 ALDOC NEURL1B VPS26A AKIRIN2 CCT6B ZNF573
